T-98475
Homo sapiens, Enrichr library LINCS L1000 Chem Pert Consensus Sigs

Set type: genes differentially expressed after treatment with a drug or compound
Resource: https://maayanlab.cloud/sigcom-lincs/#/Download

Up-regulated or higher (249):
GNS, PPL, FOXO3, ADH1B, ARHGEF3, FHL1, ZFP36L1, PROM1, SC5D, TXNIP, SGK1, HMGCS1, DNAJB4, HMGCR, BASP1, CD52, CRYBG1, SLC67A1, F5, BHLHE41, KDM3A, MAGED1, IRF9, IDH1, LSS,
CXCL5, SVIL, NSDHL, CEBPB, FCER1G, CFB, ARMCX1, EIF1AY, CTSH, KLHL24, NUPR1, HMOX1, SULT1C2, HPCAL1, PLXNC1, PAPSS2, CETN2, NPC1, TMT1A, PSAP, DDIT3, TBX3, ANXA5, MX2, DMXL2,
SMPDL3A, SLCO4C1, DNAJB2, NCF2, PHGDH, RAB20, CFD, PNPLA3, CHST15, MMP7, MGP, ACSL3, CLEC7A, FABP4, LRP10, CLGN, CTSK, TRIM38, PSAT1, IFIT3, TOM1L1, PDGFRL, SERINC5, S100A9, RARRES1,
FADS2, ANKRD10, MAFB, OAS3, FGF13, HSD17B7, CHRDL1, CCNG2, IDI1, LYZ, CAST, EDEM1, LXN, FASN, LY96, MVD, ADAMTS1, EBP, MS4A4A, LY86, SLC2A6, ITGAM, DNAJB9, CYP51A1, NTS,
C5AR1, AACS, INSIG1, MNDA, MSMO1, LGALS1, SEL1L3, STK10, CSTA, DDIT4, CYBB, TBC1D9, NR2F2, RPS4Y1, TLR4, SQSTM1, ORAI3, SPRY1, TMEM97, GPC4, ME1, TRIM22, LPIN1, ATP6AP1, SFRP1,
SNX10, SLC47A1, FDPS, G6PD, SCD, IL1RN, PHLDA2, FADS1, SPARC, XBP1, LDLR, FDFT1, SREBF2, AOX1, GDF15, HCFC1R1, RBM47, S100A11, FBN2, HBP1, RDH11, AQP9, STAT6, HSPA1A, PDZRN3,
PLIN2, GRN, RAP1GAP, ABHD4, SLC7A11, ACSL1, KYNU, TKT, MX1, IFI44L, ITGA7, ACP5, CCL19, CUTA, APOC1, BAG3, DHCR7, ALDH1A2, WBP2, TRIB3, CPB1, QPRT, CADPS2, CYP1B1, VEGFA,
SERPINA1, FN1, GLRX, IFIT1, SLC16A6, CST3, P2RX4, NQO1, FTH1, RNF187, LMO2, TFPI, NPY1R, APOD, CRABP2, MSN, FGR, DPYSL2, DHCR24, NT5E, DUSP4, ALDOC, CDKN1A, ACAT2, SLC7A7,
HSPA6, S100P, ERG28, EPHX1, GSTA4, IRAK1, ALDH1A1, BEX1, CHN2, SAT1, DBI, ELOVL6, CSTB, QPCT, IRS2, CD86, ANG, MME, IFI44, CDK19, MLPH, OAS1, RNF128, WIPI1, ZKSCAN1,
ZBTB18, TM4SF1, FABP7, CX3CR1, NOTCH2NLA, HERPUD1, LASP1, AHR, CAPG, STEAP1, APOLD1, SQLE, AKR1C3, LDOC1, PIP, TM7SF2, NEU1, NPC2, TNFSF10, TSC22D1, GPR137B, SERPINA3, TSC22D3, VAT1

Down-regulated or lower (244):
BTBD3, RFK, SNX7, DPH2, ACSL5, TSEN2, EIF3M, IDH3A, INA, HNRNPM, MIS18A, TUBB3, WDR3, TMEM259, CLDND1, CSRP2, RRP1B, CUL1, AK1, KRT8, ACOT7, ID1, NLRP2, CLNS1A, GRWD1,
DDX39A, NXT1, MRPL3, GLS, MCM4, PRSS21, MMP12, THAP12, ABCF2, MFAP3L, MCM10, FRZB, CCDC85B, TCP1, KIF20A, TMEM45A, UBAC1, CASP2, DIDO1, UCKL1, MRPL15, PMEPA1, ALDH18A1, NPR3, CYP2J2,
GAL, POLD1, MYBL1, SLC25A32, CHAC1, BOP1, CFAP298, CA12, NFATC3, ANGPTL4, NOLC1, CTPS1, FAM120A, CYC1, CLTB, AEBP1, GFAP, PRPF31, PPIF, CKB, POLR1E, POSTN, GBP1, AOC1, DHRS11,
IKZF1, YWHAH, TCERG1, RANBP1, ACADM, ABCG1, FABP5, TEX10, EXOSC9, SLC16A1, WASF1, EZH2, SRM, DDX3X, ING2, SMAD1, CIT, RRP12, CCT8, EFEMP1, IRF1, MRPS12, NOP56, TUBB4B, LBH,
ESRP2, CSRP1, RCN2, EZR, SIX2, CCNE1, LRRN3, SRPX2, FGFR3, ANGPT1, KRT19, HSPA8, MBOAT2, SPDL1, EXOSC4, ERGIC2, RCAN1, SMCHD1, UBE2G2, CDA, TOX, PSME3, FASTKD3, MYCBP, TAGLN2,
MFAP2, PNO1, PRMT1, HAS2, HSD11B2, PDSS1, PPA1, SRI, MRPS28, SLC26A3, ID3, CADM1, CYCS, ODC1, TUBB2B, PAICS, STAP1, MAGEA3, GADD45B, ATP2B2, TMEM70, RRP15, EMP1, IMPA1, CPS1,
FOLR1, DUSP2, CDC25A, DNM1L, TAL1, TNFRSF12A, NAT10, PPP2R1B, HACD2, EIF3J, RNF138, PRDX4, RCAN2, LAPTM4B, GTPBP4, KRT10, P3H2, PODXL, MECOM, ACAN, DDX21, HAPLN1, ZDHHC11, ACTA2, SERBP1,
F2RL1, NOC3L, PFKP, NME1, PWP2, CTR9, GNAS, STEAP3, AUTS2, TUBB2A, TRMT13, SPINK1, TCEA2, BYSL, EDN1, PSG5, NOP16, PMM2, FOSB, MAK16, AFG2B, U2AF1, MRPS2, FSCN1, DUSP1,
FBXO11, ATP5PF, BMP2, PPRC1, EIF1AX, CAPRIN1, RAPGEF2, ME2, JUNB, SELENOW, CA2, TFF3, KLF10, CRISP3, SIK1, PWWP3A, EREG, EPB41L4B, S100A10, PMPCA, MRTO4, YTHDF1, SDC2, ABCE1, GNAI1,
HPGD, NUP205, CLCA4, RGCC, PTPN7, GPX7, SLC39A14, SKP1, SCRG1, UBA6, LMNB2, RRS1, EIF5B, ZNF239, EXOSC5, RBP1, TMEM168, ATP5F1A, MRPL12
